Organism: Homo sapiens
Source: CM4AI KOLF21J CRISPRi Gene Perturbation Atlas, Harmonizome

Up-regulated genes (237):
ACP1, ADAD2, AGBL4, ALKBH2, ANKS6, APOBEC4, ARHGAP20, ARPC1A, ASB9, ATP6V1G2, BACC1, BAHCC1, BDKRB1, BIRC3, BLK, BMP5, BNIPL, BTNL2, C11orf87, C1orf105, C1QL2, CALHM5, CALR3, CAPSL, CBX8,
CCDC12, CCDC159, CCDC42, CCND1, CD24, CELF3, CFAP47, CIMAP1B, CIMIP7, CLP1, CLXN, CNOT11, CNTNAP5, COX7A1, CPNE5, CTAGE9, CTRC, CTXND1, DAPK1, DBH, DLAT, DNAJC5B, DSPP, EBF4, EIF2S3B,
ERCC3, EVPL, EXTL1, FABP12, FAM222A, FAM234A, FBXO39, FOXK2, FOXS1, GAL3ST2, GCNA, GINS4, GJA10, GJC3, GLOD5, GOLGA8M, GOLGA8R, GPR85, GPRC5D, GRK1, H2AC1, H2BC1, HAT1, HIC1, HIGD1C,
HLA-DQB1, HOGA1, HSPE1, IBSP, IL17REL, INCA1, IRX5, KCNA5, KIAA0319, KLHL41, KLK12, KLK7, KLRK1, KPNA7, LAMP5, LBX2, LMO1, LOC124900192, LSP1, LST1, MAG, MAGEB17, MEF2B, MORF4L1, MRPL36,
MRPL38, MS4A15, MS4A5, MT1H, MT3, MYL10, MYMK, MYO1A, MYOCOS, NAA11, NANOGNB, NOTO, NPC1, NPIPB8, NPPA, NRBP1, NTSR2, NXPH1, NYAP2, OAS3, OCM, OLIG1, OPRK1, OR2AT4, OR2T8,
OR9Q1, OSTN, OTOP2, PAPOLB, PARP15, PCDHAC2, PCDHB1, PCDHGA3, PFN1, PGLYRP2, PGR, PHLDA3, PLEKHM2, PLEKHS1, POF1B, POTEF, POTEI, PPP1R12B, PPP4R1, PRB3, PRB4, PRG4, PROSER3, PRRT1B, PTGER2,
PTGIR, PTGS2, RAB3IL1, RAB7A, RAET1E, RAG2, RALYL, RBP1, RCVRN, REV3L, RGPD3, RNASE4, RNASE6, RNASE9, RNF180, ROPN1L, RRS1, RSPH10B, SDF4, SEC11A, SIMC1, SIPA1L3, SLC10A5, SLC22A24, SLC22A25,
SLC39A11, SLC51A, SLC6A17, SLCO4A1, SLITRK1, SMCP, SNRPA, SPAAR, SPATA25, SPATA31H1, SPDEF, SPDYE6, SPHK1, SPHK2, SPINK13, SPINT2, SSX4, STN1, STX17, SULT1C2, SUMO1, TACR2, TAL2, TAS2R13, TAS2R43,
TDRD7, TEX13C, TH, THNSL1, THSD1, TIPE2, TLR4, TMEM121, TMEM132D, TMEM98, TNFRSF12A, TNFRSF18, TNFRSF6B, TOMM20L, TPM1, TRIB1, TRIL, TRIM29, TSPAN8, TUBA3E, TWIST1, UBE2E3, UCP1, URAD, VASH2,
VEGFC, VPS37D, VPS39, WASHC5, XCR1, XKR3, YTHDC2, ZMYND10, ZNF366, ZNF471, ZNF560, ZPLD1

Silenced gene: ZNF438
